Organism: Homo sapiens
Source: Harmonizome dataset LINCS L1000 CMAP Chemical Perturbation Consensus Signatures
Set type: small molecule perturbation
Association: gene-small molecule associations by differential expression of gene following small molecule perturbation
Measurement: gene expression by L1000 assay

Increased expression (184):
PCK1, SEL1L, FBLN5, PIGA, MBD1, HMBOX1, CHD1, IL2RG, CHPT1, PPP6C, SH3BP5, COPG1, ACSL3, PAQR3, SPAG9, SEPTIN6, SLC46A3, IFI6, ATP2A2, OGT, HACD2, CEMIP2, MAP1LC3B, TBPL1, MACO1,
SEC31A, RAB5B, GFOD1, ITM2A, PRPH, PIKFYVE, RCAN1, ADIPOR1, RUNDC3B, SERPINA3, FABP1, ITSN2, SAR1A, TSPAN3, ANK3, DPYSL2, CUL3, CCDC28A, ATP6V1C1, POLR2B, SAP30L, IQGAP2, NHS, ATG2B, ALDH6A1,
EMP2, UXS1, RPS6KA3, ATP8A1, AZGP1, FBP1, GAPVD1, UQCRH, ATG4A, PPP3R1, PREPL, UBE2A, ABCA8, LPIN1, NEDD4L, SLC9A6, CETN2, HOXA5, HSD17B6, TSPAN7, OGA, RBBP5, SLC35D1, MAN1A1, FMO5,
EOLA1, ZFC3H1, CDK7, MAOA, MCCC2, EPRS1, SLC30A1, RNF38, CCNT1, PPP4R4, HABP4, DEPP1, DACT1, CYB5R1, GAS7, DCXR, TSPAN13, DCHS1, MPC1, YPEL5, FHL1, ELOVL4, RAP1GAP, RNMT, PNP,
PLPPR4, TMEM41B, IFI44L, MEP1A, PPARD, ENTPD5, C9orf78, EGF, ERP44, GOT1, L1CAM, CEP85, DNAJB6, IL6ST, RSRP1, COX5B, BNIP3L, CHORDC1, AREL1, PDZD2, SSBP2, ARL6IP1, MARCHF2, VPS13A, PRP4K,
GAP43, CLDND1, NMRK1, REPS2, SPIB, ASNS, BCAP31, GPN3, BBX, MARK4, ZBTB11, MOSPD1, CDC14A, SSR4, PAPSS2, TIAM1, ALDOB, PANK3, FER, TIPARP, MTUS1, TRAF3IP3, OAS2, IL33R, CYTH1,
PLEKHB2, ABHD3, SORT1, FMR1, RB1CC1, PLAT, ACADL, FKBP1A, MAOB, DIO1, YWHAZ, ZNF222, CRYBG3, ACTR6, ATP6AP2, CTH, SCN9A, GLT8D2, GHR, PDPN, SPSB1, RAB40B, ERO1B, RAPGEF5, CREG1,
CD164, LCP1, PROSER1, CXCL12, EMCN, RANBP2, AGTPBP1, FASTKD5, OSER1

Decreased expression (294):
MSL1, SARS2, ZNF33B, ZNF282, BASP1, RCC1L, QTRT1, LMNB2, MYO19, TMED1, C1orf216, CCDC85B, COA7, PUF60, INTS5, ZNF692, KRT36, FASTK, SLC25A6, RFC2, LRFN4, NMT1, RRM1, SETDB1, TYMS,
B9D2, CCND1, WDR82, LDHB, MTG1, SMARCE1, VARS1, PAQR4, POLD2, RANBP1, TWF2, WARS2, MRM1, PYCR3, FBL, MUS81, KAT5, TTC4, E2F4, ACP2, TINF2, PAK4, UMPS, ZNF146, PATZ1,
VANGL1, PKP3, MLST8, LRRC14, U2AF1, SYMPK, PRPF19, AKAP8, IL12B, TOE1, CTDNEP1, ZNF16, EYA2, PARL, TFAP4, MMP14, ZNHIT2, ZNF787, DNAJC11, CHERP, CYREN, PSMB5, FADD, CPSF1, TOR3A,
ANP32A, PTGES2, TAF5L, PRR7, OLIG2, SFI1, TCF25, ZNF768, IER3, SPDL1, ERBB4, MAGEF1, HOXA10, SLC9A8, DOHH, KCNN2, DDX54, DGCR11, PARP3, GRWD1, MCM7, NXPH3, KLHL22, LAMA5, COX10,
LRRC61, IL26, CEBPD, POLA2, SLFN12, IL15RA, MCRS1, URM1, GPR132, TNFRSF1A, LHX1, NCAPG2, PPAN, A4GALT, ARHGEF17, NETO2, DLK2, FAAP24, ALKBH4, TRMT13, CHD8, ZNF7, NLE1, ALOX15, FIBP,
PNKP, CCHCR1, BTBD2, CFAP410, KAT2A, TUBGCP3, HGH1, SMARCB1, PGLS, DHX35, MECR, PPCDC, CDC16, RIC8A, KIAA0319, PMAIP1, MZT2A, MMACHC, COPS6, KEAP1, UCP1, MBD3, JMJD7, UQCRFS1, ARL6IP4,
UBXN6, DVL1, SCRIB, OGFR, PRL, YIPF2, RFC4, RPS6KA4, ZNF696, FAAP100, CDK3, ZNF205, ZWINT, NAGLU, OPLAH, BARX1, TELO2, BABAM1, APEX1, DUT, NAT10, H2AX, FUT2, B4GALT2, ZNF672,
MKS1, PCDHB3, UBE2Z, FAM149B1, EPS8L2, LGSN, SIRAL2, GPSM2, SEMA6A, MRPS27, WDR74, TSSC4, DNAJB12, MYC, KCNK5, TBC1D22A, EVA1B, NELFCD, RABGGTA, RANBP3, LSM2, MPI, NSD1, USF2, HAUS4,
B4GALT7, RNF121, NDST1, DRAP1, FKBP10, C11orf68, WDR18, PDAP1, USE1, UBE2I, KCNE2, TIMM13, KRI1, TOR4A, TMEM161A, MRPS34, FASTKD4, ADCY8, MAP6D1, PMF1, MCM3, THOC6, ARPC1B, TMEM177, DEPDC5,
POLL, CAPN1, DTX2, NUCKS1, IPO9, PAXIP1, PEX10, MPIG6B, UBE2C, METTL22, PHLDB1, PF4V1, THNSL1, WTAP, IDO1, PUS1, ACVR2B, FPGS, ADAM5, CDC42BPB, YEATS2, ASH2L, MEPCE, VAPB, GALE,
SINHCAF, SUCLG2, SSTR4, EEF1D, B9D1, PEX14, PSMD3, ZNF219, NABP2, ITGBL1, EWSR1, IFNB1, BMP7, GEMIN4, RPP38, UPK1B, PCDHB6, DHX30, HEMK1, ZFP64, XYLT2, LINC00472, PHB2, PIGO, CBLC,
CLASRP, TNF, POLD3, COMT, TLR8, TMEM186, TNIP3, LRRC47, IL12RB1, MDFI, B4GALT5, GIPR, RBM3, NCKIPSD, ZNF43, ZNF507, TLCD3A, LCMT2, CCS

Gene list: BRD-K76518272
